Gene set: Tlr4 KO mouse GSE34351 sample 1141
Species: Mus musculus
Database: Enrichr library Gene Perturbations from GEO
Study: GSE34351
Set type: genes differentially expressed after knockdown, knockout, mutation or overexpression of the named gene
Resource: http://www.ncbi.nlm.nih.gov/geo/

Up-regulated or higher (231):
3110073H01Rik, Aadat, Aass, Abcd3, Abcg2, Abhd14b, Abhd3, Acaa1b, Acad11, Acadm, Acads, Acox1, Acsm2, Acsm3, Acy3, AI317395, Akr1a1, Akr1c14, Akr7a5, Alas1, Aldh1l1, Aldh3a2, Aldh6a1, Aldh9a1, Aldob,
Amacr, Apeh, Apob, Aqp1, Arl6ip1, Aspa, Ass1, Atp11a, Atp5f1b, Atp5pd, Azgp1, BC038268, Bkgd, C2, Ca4, Cat, Ccdc107, Cda, Ces1f, Ces2c, Cgref1, Chac2, Chpt1, Cish, Cltrn,
Cmbl, Cndp1, Cndp2, Cpe, Csad, Scp2, Ctsz, Cubn, Cyb5a, Cyba, Cyp2a5, Cyp2d9, Cyp2j13, Cyp4a12a, Cyp4b1, Cyp7b1, Ddt, Defb29, Degs2, Dhrs4, Dnajc12, Dnase2a, Dusp1, Eci3, Eef1a1,
Ehhadh, Ephx2, Erdr1x, Errfi1, Fah, Fbxo8, Fmo1, Folr1, Fth1, Ftl1, Gabarap, Gapdh, Gcdh, Ghr, Gk, Glyat, Cycs, GM19491, Gm3150, Gm39079, Gnmt, Gpx1, Grhpr, Grina, Gstp1,
H2bc13, H2bc4, Hadh, Higd1c, Hint1, Hint2, Hnf4a, Hsd17b11, Hsd17b4, Hsp90aa1, Hsp90ab1, Hspa8, Hsph1, Hykk, Id2, Igfbp3, Igfbp4, Inmt, Irx3, Ivd, Kap, Kcnj15, Keg1, Khk, Kl,
Lactb2, Lap3, Ldhb, Ldhd, Lipa, Lipo1, LOC100504952, Lpl, Lrp2, Lrrc58, Mcrip2, Mdh1, Mep1a, Mettl26, Mfap3l, Mlxipl, Mogat1, Mpc1, Psap, Mtfr1, Nat8, Nat8f5, Ndfip1, Ndufa6, Nherf1,
Nit2, Nme2, Nnt, Nox4, Nuak2, Nudt12, Nudt19, Odc1, Oxct1, Pah, Pdk4, Pepd, Ggt1, Pink1, Pkp4, Plscr2, Prdx1, Prdx5, Pkd2, Proc, Prodh, Pth1r, Pzp2, Rbpms2, Retsat,
Rida, Rpl22, Rps27l, Sbk1, Cd36, Selenop, Serinc3, Serpinf2, Skp1, Slc13a3, Slc17a1, Slc17a3, Slc22a1, Slc22a12, Slc22a2, Slc22a30, Slc22a5, Slc22a6, Slc25a20, Slc25a39, Slc27a2, Slc33a1, Slc47a1, Slc67a1, Slco1a1,
Slco1a6, Sod1, Sord, Spink1, Stard10, Suclg2, Me1, Tcn2, Them7, Timp3, Tmbim6, Tmem174, Tmem176a, Tmem176b, Tmem205, Tmigd1, Tmt1b, Tpt1, Ttc36, Txndc17, Ubb-ps, Ubc, Uba52, Ugt1a10, Umod,
Vamp8, Vdac1, Vdr, Vnn1, Xbp1, Xylb

Down-regulated or lower (369):
Pcna, Abracl, Sparc, Tmem254, Qdpr, Tmsb10, Sumo2, Cyp24a1, Wasl, Idh1, Ero1a, Laptm4a, Ppic, Nedd8, Atg3, Picalm, Hmox1, Tmem147, Vim, Asl, Lcn2, Cst3, Hspa5, Rpl32, Ndufb3,
Ndufa2, Prdx3, Utp20, Iigp1, H2-L, Cox5a, Dazap2, Ctss, Gm6402, Sema3g, Neat1, Tceal9, F2r, Ddit4, Arpc4, Got1, Rpl31-ps12, Rpl11, H3f3a, Rpl7, Rps18-ps6, Cryab, Apoc3, Lgals3, Fga,
S100a10, Pcbp2, Spp2, Mrfap1, Ndufs2, Cyc1, Serpina1a, Akr1b1, Ndrg1, Gadd45g, Mgp, Nfkbia, Fstl1, Acot10, GM19420, Rps16-ps2, Ctsl, Ndufa7, Srp54a, LOC100044627, Ca3, Depp1, Hmgn2-ps1, 3930401B19Rik, Gm6788,
Morf4l1, S100g, Tinag, Atp5mk, Coa3, Ndufs3, Pdhb, Scnn1a, Mrpl32, Eif4a1, Cd81, Igfbp1, Emcn, Trim28, Cryz, Cyp2d26, Amn, Rpl18, Micos10, Afm, Rgcc, Prom1, A130040M12Rik, Plet1, Hao2,
Timm23, Snx3, Ppib, Col3a1, Actb, Guca2b, AI314604, Gsta2, Sqstm1, Gsta1, Sostdc1, E430024C06RIK, Ier3, Cdkn1a, LOC100503055, Rac1, Dynlt1a, Wfdc2, Myl6, Serpina1f, Bud31, Rps15, Ppp1cc, Plvap, Smdt1,
Slc2a2, Calb1, 2700079J08Rik, Aqp2, Pdk2, Gm8225, Ccn2, Scpep1, Dmac1, Tuba4a, Tuba1b, Vmp1, Calr, Srsf5, Mcl1, GM19586, Btg1, Klk1b9, Ptma, Psenen, Ren1, Pck1, Rpl14, Tmem213, Pnp,
Psmb7, H2az1, Rps8, Trim63, Srgn, Rps5, Col4a1, 1200015M12Rik, Mdh2, Ywhah, Cops9, Gstt2, Vdac3, Eno1b, Plac8, Rps2, Herpud1, Gm5805, Gm10335, Fabp4, Dynlrb1, Glul, LOC100048552, Oaz1-ps, Plpbp,
Gm12508, Arf1, Acsm1, Tsc22d3, Fh1, Ly6c1, Cox8a, Ddx3x, Rplp1, Shisa5, Cyp4a14, Ndufa1, Ndufb7, Eif4a2, Ace2, Rpl39-ps1, Cox6b1, Rps27a, Pip4p2, Rpl18a, Ndufv2, Ca2, Mt1, Ywhae, Vcp,
Rpl13a, Ndufb11, Samd9l, Sgk1, Cfd, Eef1b2, Cdo1, Dnase1, Ndufa8, Mettl9, Miox, Tinagl1, Rps6-ps4, Rps14, Ly6a, Hnrnpa3, Elovl5, Rpl15, 1200016E24RIK, Cdr2, Polr3e, Cox5b, Hbb-b1, Gm12481, Morf4l1-ps1,
Hba-a1, Rpl9, Ugt2b38, Gm7536, Calm2, Pdzk1ip1, Ifi30, Psmd8, Vdac2, Eif3f, Fxyd4, Angptl4, Mep1b, Rnaset2b, Nop10, Spp1, Rpl23a, Ttr, Ndufc1, Pkm, Klk1, Ddx3y, Rhob, Col4a5, Chchd2,
Ivns1abp, Fabp3, Ndufs6, Tpm4, Abhd4, Rpl37a, LOC630855, Oat, Cited2, BC094435, Serpina1b, Rpl34, Gsto1, Gvin1, Rps13, Napsa, H3f5, Glud1, Rpl7a, Morf4l2, Dad1, LOC100505062, Pcbd1, Clu, Hp,
Cox4i1, Krt8, Agxt2, Aadac, Cisd1, Adipoq, Gatm, Cd74, Hmgn1, Gm5526, Mt2, Lyplal1, Gsta4, Srp14, Cstb, Tma7, Rbm7, Acot9, Ifitm2, Ywhaz, Col4a2, Enpep, Gm12191, Coxfa4, Defb1,
Acaa2, Hmgcs1, S100a11, Hacd1, Slc7a12, Tkt, Ckb, Cystm1, Gm13363, Dek, Ankrd46, Arrdc3, Tmem252, Ifitm3, Sat1, Stmn1, Retreg1, Uqcrfs1, Mndal, Glrx5, Rps3a1, Gm2710, Rsad2, Slc37a4, Serping1,
Scd1, Rpl3, B2m, Rbbp7, Tmsb4x, Atp5me, Dcxr, Slc5a3, Cnn3, Ifi211, Mrps6, Aldh1a7, GM3601, Ppp2ca, Sult1a1, Slc22a19, Rps7, Psmb2, Rplp0, Aldh8a1, Pgk1, Lgmn, Cdh16, Hmgb1, Tmco1,
Igfbp7, Cfl1, Gclc, Pcolce, Slc25a33, Uqcrc1, LOC100504949, F13b, Col4a4, Slc25a4, Stx7, Trp53inp1, Snrpe, Rpl23, Cd24a, Col4a3, Rpl6, Gm3579, Slc5a12
